Gene set: BRD-K58149231
Species: Homo sapiens
Database: Harmonizome dataset LINCS L1000 CMAP Chemical Perturbation Consensus Signatures
Set type: small molecule perturbation
Association: gene-small molecule associations by differential expression of gene following small molecule perturbation
Measurement: gene expression by L1000 assay

Increased expression (187):
DUSP1, YWHAH, CAPN6, EPS8L1, GDNF, ADM, EIF3G, PLAAT2, SOSTDC1, MS4A12, EFNA4, TTLL4, DIXDC1, SLC2A11, KXD1, MUC2, RAD52, RHOB, TWNK, GUCA2A, CCHCR1, FABP6, ARHGEF28, CAPN9, FGF2,
AGBL2, RAB36, HYDIN, SLC15A3, SIRPB1, SLC26A3, GRIN2C, TRNAU1AP, KRT20, PUM1, RGSL1, GUCA2B, CES3, PLIN3, PIGR, ITGA6, DNAJC7, PLEKHA1, SEMA6A, ZG16, BFAR, UBE2G2, GLA, ARHGAP44, KCNN3,
PLA2G10, RSL1D1, SATB2, FRK, LAS1L, HMGA2, GJC1, ABHD17B, RBMS2, ERCC3, GCG, CDC37, PLPP3, ZNF74, ZKSCAN1, NFX1, ACTR3B, PRRG4, IGFBP3, CYP2J2, DHRS9, FAM120C, FCGRT, TRIP11, ZNF93,
NFYA, ARHGAP24, RTCB, ARL14, LINC00115, GABPA, HK2, ACSM5, AQP8, SLC20A2, BEST2, GNL3L, SCIN, IFT38, BCAR3, GABRB1, DFFA, ZNF232, LRRC23, BCL2L11, SNN, PREB, DDOST, EIF6, SDF4,
ITM2C, HOMER3, NOP2, ZNF576, SLC4A4, TAS2R7, TRMT2A, SAP30BP, NUCLEOLIN, ACOX2, UGT2A3, MAPK10, ABCG2, FNDC3B, DHRS2, NSUN6, MRPS34, CALML4, CTNNA1, HOXB9, USP18, PAFAH1B2, NEIL3, ATOH1, ITGA2,
FANCC, FOXF2, TRIM9, IL17RA, AKAP12, TXLNG, EIF4ENIF1, GPR37, P2RY4, ADTRP, INPP5D, NETO2, CCDC170, WDR73, PAX6, PEX7, ZNF593, SLC25A6, INSRR, BCS1L, PCBP2, ADAM10, HSPB1, IQCH, HJURP,
AQR, RANBP1, MTMR11, OSGEPL1, EDN3, IFIT5, CHP2, UTP6, CA4, LARP4B, RNH1, MCM7, CCDC82, BRCA2, TULP3, FARSA, MCM10, PIGL, EEF1D, PAM16, DZIP1, MPO, PCNT, MATCAP2, SLC2A9,
MX1, TFB1M, ZNF91, BCCIP, UBE2I, CYB561D2, CHRNA1, IFIT1, NEU3, STX2, PDE8A, LRP2

Decreased expression (225):
LGALS8 ATMIN SLC11A2 KLK11 VAPA MYL12B SLC12A8 RAP1A ACSL1 LGALS14 PSMG2 RAB2A APPBP2 ALS2CL PPP1R16B PSMG1 TGM1 ZBED2 RNF144A AREL1 PAEP IL32 DPYSL3 CLDN16 RAB6A
HACD2 DNM1 MCUB SEH1L CAPZA1 MMD TM9SF2 BCAT2 CFB ACTL6A ATP8A1 CCNA1 PPP4R1 CDIPT MED13L CAMSAP2 ACBD3 GMNN OSBPL8 LIMS3 PPP1CB MBIP PLA1A DENR VAMP4
DEFB1 RAB22A SEPTIN7 NAA50 ZNF532 EML3 SGPL1 SLC16A7 FGL1 C5orf22 BAZ2B SST F7 NAB1 DCN ANXA9 WWC3 CRISP3 PIK3C2B RAD17 G3BP1 RDH11 IQSEC3 ATP6V1A MMP2
SECISBP2L KNG1 THOC7 PIK3C2A EPS15 ATP6AP2 ZNF813 BMAL1 RALBP1 GFPT2 MUC16 C1orf50 SUSD6 ERMP1 COL5A1 MYL12A PHACTR1 TAF2 CATSPERZ INTS8 PPIE APOC3 GMFB UBXN2B ALDH6A1
FDFT1 ANXA7 OBP2A OLFML3 VIPAS39 STX6 TMX4 RALYL PCYOX1L CMC2 CLEC2B EGR3 COX6C SEC24A TDG RAB17 TMEM50A VGLL3 MAP3K4 C1D ZNF268 HADHB SLC26A4 CCNI PTPN11
JTB LAMC2 GCNT4 TDO2 KIF21B EPB41L2 WT1 NDUFV2 ACSBG2 NMNAT2 GALNT10 ZNF862 LINC00667 FBLN1 SOAT2 TLL2 MRPS10 PEX11B LZTS3 PRRC1 CPNE3 TMED2 IL1RAP LAPTM4B NDUFS8
YTHDF3 HLTF MED8 FGB PTPN21 MRFAP1L1 TGM3 ZNF318 GNPTAB ERG28 UBE2D1 MPZL1 PPP2R5C ATP5PB P2RY10 PARP1 HP SUCLG1 FAM30A HIF1A ZMPSTE24 TRIM37 NNMT TENM3 PTPRA
OSBPL9 CD40LG EIF4A2 PSMD5 FECH GGCT PGM3 CILP OXCT1 ZNF223 RAMP2 TSPAN13 CDK17 AKAP11 KDELR2 APOA1 LEPR FAM3C APOB LIN7A SERINC3 E2F3 HOXD3 BMP1 CYRIB
AVIL DHCR24 KLK10 TCAF1 SPX TNFRSF8 ZNF415 DKKL1 IL36A API5 MXRA5 GPR137B AMPH TNFSF14 ZNF83 ATP6V0E1 KLK13 BEST1 GNG10 PTPN2 UBP1 MED4 PHTF2 APOA4 MMP19
